# helveticoside-4327

Organism: Homo sapiens
Source: Harmonizome dataset CMAP Signatures of Differentially Expressed Genes for Small Molecules
Set type: small molecule perturbation
Association: gene-small molecule associations by differential expression of gene following small molecule perturbation
Measurement: gene expression by microarray

Increased expression (98):
- ABHD17B (abhydrolase domain containing 17B, depalmitoylase)
- ABL2 (ABL proto-oncogene 2, non-receptor tyrosine kinase)
- ADM (adrenomedullin)
- AFF4 (ALF transcription elongation factor 4)
- ANKRD12 (ankyrin repeat domain 12)
- ARC (activity regulated cytoskeleton associated protein)
- AREG (amphiregulin)
- ATF3 (activating transcription factor 3)
- ATP13A3 (ATPase 13A3)
- BDNF (brain derived neurotrophic factor)
- BIRC3 (baculoviral IAP repeat containing 3)
- CCN1 (cellular communication network factor 1)
- CHAC1 (ChaC glutathione specific gamma-glutamylcyclotransferase 1)
- CLCF1 (cardiotrophin like cytokine factor 1)
- CLDN1 (claudin 1)
- CTH (cystathionine gamma-lyase)
- CXCL2 (C-X-C motif chemokine ligand 2)
- CYP1A1 (cytochrome P450 family 1 subfamily A member 1)
- CYP1B1 (cytochrome P450 family 1 subfamily B member 1)
- CYTH3 (cytohesin 3)
- DDIT3 (DNA damage inducible transcript 3)
- DDX3X (DEAD-box helicase 3 X-linked)
- DLX2 (distal-less homeobox 2)
- DMBT1 (deleted in malignant brain tumors 1)
- DUSP1 (dual specificity phosphatase 1)
- DUSP10 (dual specificity phosphatase 10)
- EDN1 (endothelin 1)
- EFNA1 (ephrin A1)
- EGR1 (early growth response 1)
- EGR2 (early growth response 2)
- ETS2 (ETS proto-oncogene 2, transcription factor)
- FOS (Fos proto-oncogene, AP-1 transcription factor subunit)
- FRMD4B (FERM domain containing 4B)
- GADD45B (growth arrest and DNA damage inducible beta)
- GEM (GTP binding protein overexpressed in skeletal muscle)
- GPR87 (G protein-coupled receptor 87)
- H1-6 (H1.6 linker histone, cluster member)
- H2AC8 (H2A clustered histone 8)
- H2BC11 (H2B clustered histone 11)
- H2BC8 (H2B clustered histone 8)
- H3C6 (H3 clustered histone 6)
- H4C4 (H4 clustered histone 4)
- H4C5 (H4 clustered histone 5)
- HBP1 (HMG-box transcription factor 1)
- HNRNPD (heterogeneous nuclear ribonucleoprotein D)
- ID4 (inhibitor of DNA binding 4)
- IL11 (interleukin 11)
- IL33R (interleukin 33 receptor)
- IL6 (interleukin 6)
- IL6R (interleukin 6 receptor)
- JUN (Jun proto-oncogene, AP-1 transcription factor subunit)
- KCNJ2 (potassium inwardly rectifying channel subfamily J member 2)
- KITLG (KIT ligand)
- KLF4 (KLF transcription factor 4)
- KMT2A (lysine methyltransferase 2A)
- MAFF (MAF bZIP transcription factor F)
- MCL1 (MCL1 apoptosis regulator, BCL2 family member)
- MET (MET proto-oncogene, receptor tyrosine kinase)
- MFAP3 (microfibril associated protein 3)
- MRPL20 (mitochondrial ribosomal protein L20)
- NCOA3 (nuclear receptor coactivator 3)
- NR3C1 (nuclear receptor subfamily 3 group C member 1)
- PLK4 (polo like kinase 4)
- PMAIP1 (phorbol-12-myristate-13-acetate-induced protein 1)
- PPP1R15A (protein phosphatase 1 regulatory subunit 15A)
- PTBP3 (polypyrimidine tract binding protein 3)
- PTGS2 (prostaglandin-endoperoxide synthase 2)
- PTHLH (parathyroid hormone like hormone)
- QKI (QKI, KH domain containing RNA binding)
- RAB30 (RAB30, member RAS oncogene family)
- RASSF1 (Ras association domain family member 1)
- RMND5A (required for meiotic nuclear division 5 homolog A)
- SCN8A (sodium voltage-gated channel alpha subunit 8)
- SLC19A2 (solute carrier family 19 member 2)
- SLC30A1 (solute carrier family 30 member 1)
- SLC35F5 (solute carrier family 35 member F5)
- SMAD7 (SMAD family member 7)
- SRSF5 (serine and arginine rich splicing factor 5)
- STC2 (stanniocalcin 2)
- STK17B (serine/threonine kinase 17b)
- STX3 (syntaxin 3)
- TENT5C (terminal nucleotidyltransferase 5C)
- TEX14 (testis expressed 14, intercellular bridge forming factor)
- TGFB2 (transforming growth factor beta 2)
- THBS1 (thrombospondin 1)
- TIPARP (TCDD inducible poly(ADP-ribose) polymerase)
- TMEM156 (transmembrane protein 156)
- TNFAIP3 (TNF alpha induced protein 3)
- TSC22D1 (TSC22 domain family member 1)
- TSC22D2 (TSC22 domain family member 2)
- TUFT1 (tuftelin 1)
- TXNIP (thioredoxin interacting protein)
- WDR33 (WD repeat domain 33)
- YOD1 (YOD1 deubiquitinase)
- ZBTB10 (zinc finger and BTB domain containing 10)
- ZFP36 (ZFP36 zinc finger CCCH-type)
- ZKSCAN8 (zinc finger with KRAB and SCAN domains 8)
- ZNF24 (zinc finger protein 24)

Decreased expression (99):
ADAT1, ADGRB2, ANKRD36B, ANKZF1, APLP1, APOL6, ARHGEF1, ARHGEF5, ASPSCR1, ASTN2, ATP13A2, ATP8B1, BAHCC1, BHLHE41, BRCA1, CAPN15, CBR3, CBX8, CCDC106, CCNO, CDC42EP2, CUL9, DCAF4, DPF3, DTX2,
EFNB1, EHHADH, ENTPD5, EPHB6, FAM86B1, FAM86C1P, FANCF, FBXL15, FHOD1, FKBP8, GAREM1, GEMIN6, HPS6, IFIT1, IFIT2, ITPKB, JRKL, KIAA0319L, KLF7, LRFN3, LRRC61, LY6E, MACF1, MAGEH1, MAP3K6,
MAP6D1, MFSD11, MX1, MXD3, NABP2, NME5, NOL12, NOTCH1, NTSR1, OGDH, PCOLCE, PLEKHF1, POLM, PPP1R3D, PRICKLE3, PRKX, PTK6, RBM15B, RHOBTB1, RHOBTB2, RIGI, RSAD1, SAMD9, SH3TC2, SLC25A28,
SLC4A3, SMARCAL1, SMARCD3, SND1-IT1, SNPH, SOX12, SOX13, SPTBN2, SPTLC3, TAOK1, TBC1D16, TINAGL1, TLN1, TMEM121, TRAIP, TRPM4, TSC22D4, UNKL, USP20, ZBED8, ZNF177, ZNF239, ZNF37BP, ZNF76
